Nimesulide-162 mg/kg in Corn Oil-Rat-Liver-3d
Rattus norvegicus, Enrichr library DrugMatrix

Set type: genes differentially expressed in rat or human cells and tissues after a compound
Resource: https://ntp.niehs.nih.gov/drugmatrix/

Up-regulated or higher (259):
Gmppa, Echs1, C4bpa, Leng9, Rps20, Psma6, Rcl1, Tprg1l, Calm3, Odc1, Herpud1, Uso1, Ssr2, C8b, Nme2, Rpl39, Ibsp, Ube2b, Pnpla2, Acad8, Stap2, Ninj1, Nek6, Ctss, Pgap6,
Psma5, Copb2, Ube2g2, Dnajc3, Txnip, Rbm25l1, Asic4, Npm1, Fabp7, Gstt3, Adra1b, Tram1, Plac8, Jtb, Lgals3, Pbld1, Vdac2, Reep6, Retreg1, Cyb5a, Fkbp11, Pdlim1, Ppm1f, Sars1, Ctsl,
Ptpn7, Ddx24, Ghdc, Copa, C13h1orf115, CES5, Bsg, Pabir1, Itpa, Eif4a1, Pcbp1, Gc, Cdc45, Fgb, Pdia5, Usp5, Smpd1, Rps3a, Eif2s2, Tgm2, Capn15, Gars1, Arf4, Zeb1, Rrp7a,
Ppp2ca, Rpl10, Canx, Serpina3n, Akr1d1, Rbis, Cfl1, Hspa5, Gda, Serpina11, Atp6ap2, Ccr5, Nupr1, Cldn3, Slc3a2, C18h18orf32, Psmb3, Orm1, Psmd13, Cp, Cd63, Rps15, Selenof, Tmem97, Sec11a,
Pgrmc1, Nomo1, C1qbp, Ccdc47, Gstm1, Rpl10a, Cstb, C9, Spon2, Tmed2, Pdia4, Stat3, RGD1564906, Cxcl1, Rps19, Akap4, Ssr1, Rps8, Eef1b2, S100a9, Serp1, Jak3, Acaa1b, Ssr3, Pla1a,
Col4a1, Rps6, Ccng1, Itih3, Rab5if, Gsta2, Eif2s1, Slc7a12, Ube2f, Plxna3, Ppcs, Rpsa, Ap2m1, Cyp3a23-3a1, Lbp, Rab11a, Gdi2, Shmt2, Ephx1, Sec22b, Psmc1, Sod2, Sec11c, Katnbl1, Nqo1,
Smim14, Ddx1, Kdelr2, Srxn1, Anapc2, Tm4sf4, Nsun2, Tmem147, Creld2, Egln1, Pcolce, Rps10, Eif3g, Fkbp1a, Rps11, P4hb, F10, Tln2, Cpb2, Lars1, Rai14, Lcn2, Abcc3, Tmem205, Smad5,
Vps51, Hprt1, Nsa2, Gabarap, Arl1, Agt, Dcn, Manf, Sdf2l1, Serping1, RT1-Da, Hspb8, Rpl18, C3, Rexo2, Prpsap2, Adam10, Sqor, Cd302, Akr1a1, Gstp1, Asgr1, RGD1561181, Nrbp2, Tmem176a,
Hmox1, Asic3, Cltc, Selenbp1, Vdac3, Etf1, Kmt2b, Rbbp7, Cfi, Psme2, Cd14, Mrps5, Slc27a2, Glyatl2, Txn1, Cavin3, Cdv3l1, Perp, Lamp2, Rpl23, C4bpb, Wdr12, S100b, Sdf4, Rps5,
Slpi, Clu, Tmed10, Srm, Isyna1, Trnt1, Serpina10, Mrpl17, RGD1563521, A2m, Dynll1, Kcna2, Pgam1, Akr7a3, Myd88, Itih4, Spcs3, Ugdh, Cyp2c6, Prkar2a, Sec23b, Pck2, G3bp2, Scarb1, Tmed9,
Creg1, Hspa8, Pip5k1c, Stt3b, C1s, Nherf1, Rack1, Lage3, Vtn

Down-regulated or lower (341):
G6pc1, Rnase4, Lactb2, Macroh2a1, Cdc42, Ptgr1, Pdcd2, Fetub, Cox7b, Clpx, Serpina3c, Slco1a1, Abi1, Ang, Igfbp3, Uqcc2, Ei24, Gjb1, Pemt, Uqcrc2, Dmgdh, Snw1, Dynlt3, Htra1, Cyp4f6,
Azgp1, Ivd, Popdc2, Rnls, RGD1565157, Plg, Nit2, Otc, Wfdc2, Pon2, Pts, Tsku, Ppa1, Mvk, Amacr, Mpst, Txndc15, Tmbim6, Prdx4, Nr0b2, Lrp1, Papss2, Retsat, Crot, Lhpp,
Apoe, Unc5a, Osgin1, Nsdhl, Glul, Scn4a, Anapc11, Fcgrt, Msmo1, Rpl12, LOC120101643, Amfr, Rpl6, Uqcrh, Tars1, Suclg1, Prph, Pmvk, Use1, Pon1, Echdc2, Urod, Cyp2c22, Sdhd, Zfp36l1,
Lypla1, Slc25a25, Rpl35a, Osbpl9, Tsc22d1, Ndufb11, LOC685548, Sult1e1, As3mt, Crym, Cept1, Fdft1, Depp1, Bckdhb, Ppp1r3c, Rida, Fbp1, Psmb4, Adtrp, Hacd2, Ebp, Prodh2, Apcs, Abhd14b, Hadh,
Sccpdh, Rbp1, Prlr, Mat1a, Yipf1, Tubb4b, Pttg1ip, Swi5, Slc10a1, Slc37a4, Rmnd5a, Cth, HSD3B, Plaat3, Hacl1, Fasn, Pnp, Enpp1, Hadhb, Gsta3, Plk2, Gckr, Dpp4, Ddx6, Grhpr,
Rdh11, Dio1, Znrf1, Aldh3a2, Fahd2a, Hsd17b10, Mtarc2, Pebp1, Masp2, Acadm, Mrpl16, Sc5d, Cela1, Acadvl, Ndufb10, Pck1, Carhsp1, Nfe2l2, Aadac, Sdc2, Pecr, Acsl4, Slc7a9, Mcee, Mdh2,
Id2, Cyp1a2, Adora3, Pnrc1, Rcbtb2, Snrnp25, Ppdpf, Babam2, Trap1, Pmpca, Insig2, Hal, Cbs, Nr1h3, Ndufa5, Abca8a, Dhtkd1, Mrps25, Acaa2, Ca3, Baat, Samm50, Spp2, Zfp36, Abcb11,
Tmem256, Macrod1, Atp5f1a, Pgk1, Slco2b1, Sod1, Lipc, Slc6a13, Fah, Fuca1, Tpt1, Inhbe, Btf3, Bkgd, Hoga1, Hspb3, Atp5po, Sdhb, Cxcl12, Mgat4b, Acadl, Mrps23, Aadat, Cyp51, Hebp1,
Idi1, Fcna, Ahcy, Atp5mc3, Msl2, Maob, Slc25a30, Psme1, Sert1, Abat, Nme3, Cox5a, Sigmar1, Map2k5, Ethe1, Mpc1, Kmo, Ehhadh, Cideb, Ccl6, Prdx1, Akr1c14, Phb2, Ndufs2, Serpind1,
Arhgef19, Tent2, Dnase1l3, Mif, Tle5, Hsd17b2, Hrg, Ctsc, Lias, Pdia3, Fmo1, Hmgcs1, Acsl3, Pxmp2, Fabp1, Crem, Xpo7, Ddc, Cyp2e1, Nr1h4, Adi1, Abcc2, Tst, Abcc6, Acly,
Pah, Enpp3, Pgrmc2, Fads2, Ephx2, Ctdsp1, Slc2a2, Selenop, Atp5f1c, Esd, Pigr, Dram2, Ndufb8, Kynu, Prodh1, Pcca, Ces1e, Cdip1, Gck, Gamt, Atf3, Ces1c, Plpp3, Isca2, Apoa5,
Alad, Apoa2, Mgmt, Dcxr, Pc, Etfb, Ankrd13c, Msrb1, Mvd, Mtarc1, Nlgn2, Srd5a1, Rarres2, Sult2a1, Cmpk1, Acy1, RGD1565889, Ndufs7, Wbp2, Acss2, Psmg1, Upb1, LOC100125365, Adh1c, Ldha,
Nrep, Acsl1, Ftcd, Stac3, Inpp5d, Dgat2, Sult1a1, Alcam, Cdo1, Ier2, Gbe1, Ndufa3, Alb, Cmbl, Nt5e, Acat1, Atp5mf, Cxxc5, Eci3, Vegfa, Sar1b, Slc66a2, Hao2, Luc7l2, Fads1,
Cyp3a18, Avpr1a, Vkorc1, Aldh6a1, Cyp17a1, Mgst1, Pkdcc, Tat, Gnmt, Cyp2c11, Enpep, Ndufv2, Apoc1, Tacr1, H1f0, Tbca
